Set: Commd1 KO mouse GSE53368 sample 1549
Species: Mus musculus
Database: Enrichr library Gene Perturbations from GEO
Study: GSE53368
Set type: genes differentially expressed after knockdown, knockout, mutation or overexpression of the named gene
Resource: http://www.ncbi.nlm.nih.gov/geo/

Up-regulated or higher (274):
Oas2, Adamdec1, Chst8, Grik4, Cd79b, Fryl, Fcgrt, Spata13, Tgfbi, Prox2, Ccl24, Odam, Pdgfrb, Plekhg3, Treml2, Cidea, OR13C8, Cd38, Lyrm7, Rab44, Hs2st1, Gpr34, Dnase1l3, Exosc9, Tslp,
Zswim5, ZNF705A, Oplah, Mbd3l1, Ms4a4a, HLA-DOA, Gabrd, Cytip, LOC101929327, Rrad, Kcna4, Bpifb3, Satb1, Cish, Prm3, Cx3cl1, Acod1, Golt1a, Lhfpl1, Gpr52, Hfe, Hecw1, Baat, Zmynd15, Ifit1bl2,
Tgm2, Tmem176a, Atp8a1, Ccr2, Vax2, OR5H6, Slc14a1, Entpd3, Cimap1c, Hpgd, Gpr171, Rpl3l, Clec4n, OR2G6, Clec4e, Lsm14a, Slc7a13, Ms4a8a, Adam29, Phactr1, Aif1, Fam43a, Armcx3, Socs3, Nfe2,
Calhm6, Cd55, Hp, Igfbp6, Elf3, Sox30, Ccl5, Gripap1, Tmem176b, Peli2, HLA-DQA1, Elavl4, Syt7, Tlr5, Kdm6b, Yipf2, Sh3gl3, Atg16l1, Il1b, Zbtb26, A4gnt, Dcaf12l2, Sp6, Gbp7, Exph5,
Plaat1, Wdr17, Rbm46, F13a1, Rasgrp4, Bmf, Klk8, Grin3b, Gpr83, Serpinb2, Arid5a, Ifit1, Ptger4, Slc1a4, Cd74, Pilrb1, Slc6a11, Nr4a1, Ahrr, Matn1, Epha6, Tnfsf10, Scn1b, Nrg2, Tmprss4,
Gprc5c, Irf7, Ctse, Psme3, Fap, C1ql4, Prss56, Tead3, Il18bp, Ier3, Ccdc83, Hpn, Gpr156, Fgd2, Fgl2, Pik3ip1, Gpr82, Ptgs1, Slco2b1, Plxdc2, Fyb2, Ifit3, Sorl1, Relt, Med13,
Ca6, Tead4, Spns3, Nphs2, C3ORF67, Grk3, Tnfsf14, Il1r1, Mfng, Mmp2, Fpr2, Tbc1d4, Lifr, Zfp879, Id3, Klhdc9, Mlxipl, Cp, Ctsc, Pltp, Sema6d, Cfb, Marcksl1, Synpo2l, Pde4b,
Cxcl16, Fgr, Cyp27a1, Enpp2, Pdk4, Vldlr, Chst7, Hivep3, Adamtsl4, Ifi44, HLA-DQB1, Mmp14, Il4i1, Cx3cr1, CSHL1, Dcn, Zcchc12, Slc27a6, Ppp1r3b, Lsr, Ccdc85c, Sp4, Cxcl10, Adcy4, Nell2,
Exoc3l, Gbp4, Hoxd13, Oca2, Rassf4, Birc3, Kcns1, Atp10b, HIST1H2BD, Plbd1, Lpcat2, Irx3, Rs1, Ifit2, Il4ra, Tmem138, Il17a, Ddit4, Pdgfd, Atxn7, ZNF791, Klk14, Mgat3, Zbp1, C1ORF64,
A1cf, Ffar2, Golga7b, Gpr132, Tmprss5, Il10ra, Tppp3, Kynu, HLA-DRB5, Spic, Hdac7, Syt13, Ptprf, Serpinb8, Gpr84, Arl5c, Gpr18, Jaml, Cd300a, C3, Gdf2, Trim15, Ly6e, ZNF184, Chst15,
Bcl3, Tlr2, Atrnl1, Rtn1, Spns2, Cd86, Thbs1, Slc39a4, Gab1, Asgr2, Hdac11, Mefv, Pde3b, Gbp2, Frat1, Bcl11b, CYP4F2, Spink7, Apoc2, Blcap, Nhlh1, Kmo, Neurod2, Glt1d1

Down-regulated or lower (326):
Abhd3, Acot4, Adamts1, Adgrl2, Adra1a, Agxt, Aknad1, Aldob, Angpt2, Ankrd37, Apod, Arap2, Armcx1, Asap2, Asrgl1, Atad2, Atf3, Awat1, Bcl2l1, Bdh2, Bhlhe40, Bmp3, Bmp4, Borcs5, Brip1,
Btg4, C11ORF96, C15ORF26, C21ORF62, C4ORF32, Cacng3, Cadps, Calhm4, CCL13, CCL3L3, Ccl4, Ccnd1, Ccne1, Ccne2, Ccnj, Cd180, Cd200, Cd200r1l, Cdc7, Cdca7, Cdca7l, Cdon, Cgn, Chac1, Chst11,
Chsy3, Clec4g, Clec5a, Clspn, Cmbl, Commd1, Cpm, Crisp2, Ctps1, Ctsk, Ctxn2, Cxcl14, CXORF57, Cyb561, Cyp2s1, Cyp51, Dach1, Dcbld2, Dctd, Dhfr, Dhrs9, Dio2, Dipk1b, Dlg3, Dlx5,
Dpys, Dscc1, Dusp4, Dusp9, E2f8, Eef1a2, Efr3b, Egr1, Egr2, Ehd3, Eif4e, Ell2, Entrep1, Epas1, Eps8l1, Esam, Esco2, Etv5, Exo1, F3, F7, Fabp4, Fabp7, Fads2, Fam110c,
Fam151a, Fam78b, Fat3, Fdps, Fga, Fhod3, Fignl1, Fkbp11, FLJ22184, Flrt2, Foxn4, Ftcd, Fxn, Gbf1, Gdf3, Gem, Ggcx, Gins1, Gjb3, Gk, Gk2, Gnat2, Gnat3, Gpc1, Gpr176,
Gprc5b, Gprin1, Grhl1, Gstm1, Gtsf1, H2ac21, Hal, Hao1, Has2, Hbegf, Hells, Hey1, Hoxc12, Hsd17b7, Htr2b, Htra4, Hyal1, Idi1, Igf2bp2, Iglon5, Il17f, Il1rn, Itgad, Itgav, Itgax,
Jag1, Kbtbd12, Kcnj2, Kcnk2, Kcnrg, Kcns2, KIAA1462, Kif5a, Kit, Klhl11, Lat, Lhx2, Lingo4, Lipn, Lmntd1, Lpl, Lrfn4, Lrig1, Lrp8, Lrr1, Lrrc17, Lss, Ltf, Mamdc2, Mapk12,
Matn2, Mboat1, Mboat4, Mcm2, Mcm3, Mcm5, Mcm6, Megf9, Meox1, Mfap3l, Mgll, Mlf1, Mlph, Mmp10, Mmp12, Mmp13, Mmp15, Mrap, Msr1, Myb, Mybl1, Mybl2, Myh3, Myo1e, Myom3,
Nanos1, Ncs1, Nefh, Neo1, Niban2, Nkain4, Myc, Npas4, Nrip3, Or14j1, Or52m1, Or5v1, Or6c70, Or6y1, Or9q1, Orc1, P2ry1, P4ha2, Pacrg, Pakap, Papolb, Pask, Pbk, Pbld1, Pcdhgb1,
Pcna, Pcsk1, Pdpn, Pdx1, Pdzrn3, Perp, Pgbd1, Phlda1, Pla2g4a, Pla2r1, Plau, Plekhg4, Plpp3, Pogk, Ppfia2, Ppp1r3e, Prag1, Prim1, Prokr1, Prss46, Psmc3ip, Ptchd1, Ptprn, Qpct, Rai14,
Rasa2, Rassf8, Rbm44, Rgs1, Rgs7bp, Rhov, Rin2, Rnf128, Rpusd2, Rrm2, Ryr1, S100a8, S100a9, Cd36, Scd1, Scel, Sectm1b, Sel1l3, Sema3c, SERPINB1, Serpinb12, Sgms2, Shisa4, Six3, Slamf8,
Slamf9, Slc15a2, Slc18a1, Slc1a3, Slc22a14, Slc22a15, Slc35f2, Slc44a4, Slc45a1, Slc7a1, Slc9a4, Slc9a5, Slco4a1, Smoc1, Smpd3, Snap25, Sncaip, Snx7, Sox7, Spag4, Spred2, Spsb4, Sqle, St3gal6, Stap1,
Stmn4, Syde1, Tfrc, Tktl1, Tlx1, Tmem114, Tmem178, Tmem200c, Tmem202, Tnfsf18, Trim29, Trim55, Ttbk1, Ttll2, Txk, Txndc2, Ubash3b, Uhrf1, Vangl1, Vcam1, VN1R2, Vsig4, Wnt10a, Yipf7, Zan,
Zranb3
